Gene list: BRD-A24396574_celastrol_HS578T_3_h_1.11_um
Species: Homo sapiens
Database: Harmonizome dataset LINCS L1000 CMAP Signatures of Differentially Expressed Genes for Small Molecules
Set type: small molecule perturbation
Association: gene-small molecule associations by differential expression of gene following small molecule perturbation
Measurement: gene expression by L1000 assay

Increased expression (53):
NELL2, SPR, HMOX1, S100A10, CEACAM7, CEACAM5, PMAIP1, RGS2, DEFA6, HSPA1A, IRS2, 1060P11.3, TFPI, CREM, ATF3, UGT2B28, IGL, DACH1, FABP1, REG3A, AQP3, BAG3, JMJD6, SRGN, AMACR,
LEF1, DNAJB1, CLCA1, IGKV1-5, MMP7, CDKN1A, SLC1A4, NEDD9, REG1B, HSPA6, FCMR, BGN, GLIPR1, HSPD1, NR4A1, ZFP36, NRCAM, HSPH1, MMP12, DEFA5, CEBPA, REG1A, TRBC1, HSPE1, EGR1,
IGKC, PDLIM5, GDF15

Decreased expression (29):
ADIRF, ARPP19, CA12, CA2, CAPN3, CCNE2, CRIP1, CYP1B1, DEPTOR, DMXL2, DPT, ENPP2, ENPP4, FHL1, GCA, GNAL, GPRC5B, IGFBP3, MEIS2, NCALD, NFKBIA, PLAAT3, PLN, PTGIS, RTN1,
TM9SF3, TXNIP, WASF3, ZBED2
